Organism: Homo sapiens
Source: Enrichr library L1000 Kinase and GPCR Perturbations
Set type: genes differentially expressed after knockdown, knockout, mutation or overexpression of the named gene
Resource: https://clue.io/

Up-regulated or higher (300):
AARSD1 ABCA6 ABCD4 ACBD4 ADAM15 ADAMTS7 ADCY9 ADH5 ADSL AKAP17A ANAPC2 ANGEL1 ANKRD1 ANXA2P1 AP3B1 APBB3 APEH APOOL ARHGEF10L ARHGEF9 ARID5A ASMTL-AS1 ATP8B2 B9D1 BAG6
BAZ2A BBS1 BCAP29 BFAR BTN2A1 CALD1 CASP6 CCAR2 CCDC106 CCDC40 CCZ1 CD63 CD86 CDK13 CEP350 CERS4 CFH CHRND CHST8 CIITA CKAP4 CLCN4 COL10A1 COLQ COQ4
COQ8A CORT CROCC CSNK1D CSPP1 CSTPP1 CUEDC1 CYBC1 CYC1 DDR1-DT DDX51 DEF6 DGKG DLAT DLK2 DLX4 DMXL2 DOP1A DSTYK DUT DUX4L8 E2F1 EEA1 EI24 ELL
EML3 ENTPD6 ETS1 ETV5 ETV6 EVI5 EWSR1 EXOC5 EXT1 FAAP100 FAF2 FAM114A1 FAM120C FAM124B FAM169A FAM66D FARS2 FBXW4P1 FER1L4 FIS1 FLII FOLH1 FOLH1B FRMPD1 FSCN2
FUBP1 FXR1 GALNT3 GART GFRA3 GNPTAB GOSR1 GPR4 GRK4 GSK3A GSTCD GSTM4 H2AC15 HGF HHLA2 HLA-DRB4 HLA-G HMGCS1 HOXA5 HOXA7 HPS6 HRK HS2ST1 HSD17B1 HSPA12A
HTR4 IDUA IFT22 IGF2R IMPG2 INSL6 INTS7 ITPK1 IVD KANSL3 KHDC4 KIAA0319L KIF25 KIF25-AS1 KIR2DL5A KNOP1 KRT8 L3MBTL1 LIAS LIMK2 LOC100127972 LOC100130741 LOC79999 LRRC3 LRRC42
LRRC8B LYPLA2P1 MAD2L1BP MAPK8 MATK MBTD1 MCPH1 MED27 MEPE MKKS MLLT10 MLST8 MMADHC MMP27 MRM1 MRPL16 MSH3 MST1 MTM1 MTNR1A MTUS1 MTUS2 MUC4 MUC6 MVK
MYCNOS MYL5 MYL9 MZF1 NAGPA NARS1 NAT8B NDFIP1 NDST2 NECAB3 NECTIN2 NEU2 NPHP4 NTN1 NTSR1 OBSL1 ODF1 ONECUT1 P2RX6 PAOX PAQR3 PCDHA5 PCDHGA8 PCNX2 PDCD6
PEX19 PICK1 PIH1D1 PKLR PLCE1 PLEKHA6 PNO1 POFUT2 POM121L2 PPFIA2 PPP1R9A PPRC1 PPWD1 PRDM10 PRR15L PRX PSMB10 PSMD5 PTMS PTPRA PTPRN2 QKI QTGAL RAB27A RASSF4
RBL2 RBM12B RBM3 RECQL RREB1 RRP12 RSF1 RTN1 S100G SCAPER SEPTIN6 SERHL2 SFI1 SGSH SH2B1 SHH SLC22A7 SLC24A1 SLC25A14 SLC27A3 SLC29A1 SLC2A11 SLC2A4RG SLC39A9 SLC4A5
SMIM7 SMYD3 SP2 SRPK2 SRRM1 SRSF10 SSX1 SUZ12P1 TBC1D30 TG THRA TKFC TMEM135 TMEM74B TMEM94 TNFRSF10D TPD52L1 TRIO TSNAXIP1 TSPOAP1 TSR1 TSSC4 TTC23 TTLL5 TTLL7
TUBGCP2 TXNIP UCP1 ULBP1 UTP25 VDAC3 WRN XPNPEP3 YEATS2 YEATS4 ZBTB22 ZBTB40 ZFHX2 ZFP36L1 ZNF124 ZNF136 ZNF14 ZNF205-AS1 ZNF207 ZNF268 ZNF329 ZNF408 ZNF518A ZNF710 ZNRF4

Down-regulated or lower (300):
ABCC1, ABCD2, ABI2, ABTB2, ACADL, ACADVL, ACRV1, ADAM2, ADAM20, ADCY10, ADGRE3, ADH7, AKAP13, AKIRIN2-AS1, ALDH3A1, ALKBH4, AMPD3, ANAPC13, ANXA2, ARAP1, ARPC3, ATP6V0E1, AVPR1B, B4GALT4, BAZ1B,
BCAN, BCAS4, BFSP2, BOK, BORA, BPY2, BRCC3, BTK, C10orf88, CACYBP, CBLB, CCDC57, CCDC85B, CCN2, CCT5, CD226, CD24, CD320, CD47, CDK5, CDO1, CHAF1A, CHRD, CLEC2D, CNPY4,
COL18A1, COQ3, CORO7, CPA4, CRY2, CTSL, CWF19L1, CXCR6, DDX3Y, DDX47, DDX56, DLG4, DNAJB5, DOCK5, DONSON, DUS4L, EAF2, EEF1A2, EIF1AY, EIF2B1, EIF2S2, EIF4B, EIF5, ELF4, ENDOU,
ENSA, ERP44, ESRRB, FAM3A, FAU, FGD1, FGF17, FKBP2, FLT3LG, FOXRED2, FTH1P5, FYCO1, FZR1, G6PD, GABRA6, GBF1, GINS3, GJA1, GLI1, GLP1R, GMPPA, GNAS, GP1BB, GPKOW, GPX4,
GTF2H1, GYG1, GZMM, H2BC11, H2BC6, HDAC6, HIC1, HIF3A, HNF1B, HNRNPUL2, HTR1F, HTR7P1, ICA1, IDH1, IGHG1, IKBKB, IKBKG, IKZF3, IL22, IL24, IL3RA, IL4, IL7R, JMJD7, JPT2,
KAT8, KCMF1, KCNG1, KCNJ13, KCNQ4, KLHL7, KLRD1, KRT81, KRT84, KRT8P12, LARP4B, LOC100129648, LRRC61, LRRC8E, LSM2, LTB, LTK, MAB21L2, MAP4, MARS1, MBD3, MBL1P, MBNL2, MCM3AP, MED8,
MET, METTL5, MGAT5, MGLL, MMP11, MOCS3, MPL, MTNR1B, N4BP2L2-IT2, NAP1L4, NDUFA9, NOL10, NOP14-AS1, NOP2, NPHS1, NPHS2, NPTX2, NRP2, NUCKS1, NYNRIN, OLFML3, OTUD7B, P2RX5, PAIP2B, PAK4,
PAX9, PCBP1, PDZRN3, PEG10, PEX13, PFN1, PIGQ, PKD2L2, PLCG2, PLK3, PNPLA2, POGLUT1, POLR2L, POMZP3, POU6F1, PPIB, PPP2R5A, PRKY, PRRC2B, PSMA2, PSMG2, PTPRJ, PXMP2, RAD51AP1, RAN,
RASA1, RBM39, RBM4B, RCE1, RECQL5, RER1, RGCC, RINT1, RND3, RNPEPL1, RPL11, RPL7, RPLP2, RPN1, RPS16, RPS2, RPS21, RPS6, RPS7, RRP15, S100A6, SAP130, SAV1, SC5D, SCAND2P,
SCGB1D2, SCGB2A1, SCIN, SDC1, SDHA, SEC22A, SEC62, SEMA4F, SERGEF, SH3GL1, SLC35C1, SLC35F6, SLC38A1, SLC52A2, SLC7A5, SLIT3, SMG6, SP100, SPTBN2, SQSTM1, SRP14, STK24, STOML2, SYMPK, SYT5,
TAOK2, TBL2, TBX4, TDRD3, TIMP1, TKT, TMCC2, TMPRSS11D, TMPRSS15, TNFRSF14, TNIP3, TNPO2, TOP3A, TP53AIP1, TP63, TRAF2, TRAV8-3, TRBV10-2, TRIM21, TRMT61B, TSC2, TSPO2, TTC27, TTC39A, TTTY14,
TUBB3, TXNRD1, UBA6, UNC93A, USP47, USP9Y, UTY, VAV2, VBP1, VPS39, VRK2, WDR18, WDR3, WDR76, XPO4, ZBTB25, ZDHHC24, ZFAND3, ZNF205, ZNF212, ZNF250, ZNF280A, ZNF337, ZNF410, ZNF586

Set: GPR61 knockdown 96h A549
